Set: CPC006 HEPG2 6H-BRD-K28100108-15.7
Species: Homo sapiens
Database: Enrichr library LINCS L1000 Chem Pert
Set type: genes differentially expressed after treatment with a drug or compound
Resource: https://clue.io/

Up-regulated or higher (70):
- AASS (aminoadipate-semialdehyde synthase)
- AKR1B1 (aldo-keto reductase family 1 member B)
- ALDH3A1 (aldehyde dehydrogenase 3 family member A1)
- ALDOB (aldolase, fructose-bisphosphate B)
- ANKRD12 (ankyrin repeat domain 12)
- APBA1 (amyloid beta precursor protein binding family A member 1)
- APOE (apolipoprotein E)
- ARHGAP25 (Rho GTPase activating protein 25)
- ATP11A (ATPase phospholipid transporting 11A)
- ATXN7L1 (ataxin 7 like 1)
- BCLAF1 (BCL2 associated transcription factor 1)
- BLVRB (biliverdin reductase B)
- BNC2 (basonuclin zinc finger protein 2)
- BNIP3 (BCL2 interacting protein 3)
- C1orf35 (chromosome 1 open reading frame 35)
- C5 (complement C5)
- CA4 (carbonic anhydrase 4)
- CACNA1I (calcium voltage-gated channel subunit alpha1 I)
- CAPG (capping actin protein, gelsolin like)
- CARMIL1 (capping protein regulator and myosin 1 linker 1)
- CCR9 (C-C motif chemokine receptor 9)
- CD86 (CD86 molecule)
- CELF3 (CUGBP Elav-like family member 3)
- CENPS (centromere protein S)
- CHD8 (chromodomain helicase DNA binding protein 8)
- CLN3 (CLN3 lysosomal/endosomal transmembrane protein, battenin)
- CREB1 (cAMP responsive element binding protein 1)
- CYP51A1 (cytochrome P450 family 51 subfamily A member 1)
- DKK3 (dickkopf Wnt signaling pathway inhibitor 3)
- EIF1AX (eukaryotic translation initiation factor 1A X-linked)
- ENDOU (endonuclease, poly(U) specific)
- ENTREP3 (endosomal transmembrane epsin interactor 3)
- EP300 (EP300 lysine acetyltransferase)
- ERG (ETS transcription factor ERG)
- ERLIN1 (ER lipid raft associated 1)
- FDFT1 (farnesyl-diphosphate farnesyltransferase 1)
- GRIK1 (glutamate ionotropic receptor kainate type subunit 1)
- HAGH (hydroxyacylglutathione hydrolase)
- HDAC6 (histone deacetylase 6)
- HEBP1 (heme binding protein 1)
- HLTF (helicase like transcription factor)
- HNF4G (hepatocyte nuclear factor 4 gamma)
- JPT2 (Jupiter microtubule associated homolog 2)
- KIF20A (kinesin family member 20A)
- KIF5C (kinesin family member 5C)
- KNL1 (kinetochore scaffold 1)
- LAP3 (leucine aminopeptidase 3)
- LOXL1 (lysyl oxidase like 1)
- POLR1HASP (POLR1H antisense, pseudogene)
- PPAN (peter pan homolog)
- REEP5 (receptor accessory protein 5)
- SFN (stratifin)
- SH3BP5 (SH3 domain binding protein 5)
- SLC14A2 (solute carrier family 14 member 2)
- SLC5A6 (solute carrier family 5 member 6)
- SYNGR3 (synaptogyrin 3)
- TOMM70 (translocase of outer mitochondrial membrane 70)
- UTP14A (UTP14A small subunit processome component)
- ZNF839 (zinc finger protein 839)
- ZNF84 (zinc finger protein 84)
- ZNF93 (zinc finger protein 93)
- ZNHIT1 (zinc finger HIT-type containing 1)
- ZNRF4 (zinc and ring finger 4)
- ZP2 (zona pellucida glycoprotein 2)
- ZPBP (zona pellucida binding protein)
- ZRSR2 (zinc finger CCCH-type, RNA binding motif and serine/arginine rich 2)
- ZSCAN12 (zinc finger and SCAN domain containing 12)
- ZSCAN16 (zinc finger and SCAN domain containing 16)
- ZYX (zyxin)
- ZZEF1 (zinc finger ZZ-type and EF-hand domain containing 1)

Down-regulated or lower (17):
- ABR (ABR activator of RhoGEF and GTPase)
- ACRV1 (acrosomal vesicle protein 1)
- AMOT (angiomotin)
- APOE (apolipoprotein E)
- BBIP1 (BBSome interacting protein 1)
- BMPR1A (bone morphogenetic protein receptor type 1A)
- COPS8 (COP9 signalosome subunit 8)
- DYRK1B (dual specificity tyrosine phosphorylation regulated kinase 1B)
- EID1 (EP300 interacting inhibitor of differentiation 1)
- EPB41L1 (erythrocyte membrane protein band 4.1 like 1)
- GINS3 (GINS complex subunit 3)
- ICAM3 (intercellular adhesion molecule 3)
- IGFBP1 (insulin like growth factor binding protein 1)
- JMJD7 (jumonji domain containing 7)
- OXCT1 (3-oxoacid CoA-transferase 1)
- PDE4DIP (phosphodiesterase 4D interacting protein)
- ZXDB (zinc finger X-linked duplicated B)
